NFE2L2 KO MOUSE GSE18344 CREEDSID GENE 1259
Mus musculus, Enrichr library TF Perturbations Followed by Expression

Study: GSE18344
Set type: genes differentially expressed after knockdown, knockout, mutation or overexpression of the named gene
Resource: http://www.ncbi.nlm.nih.gov/geo/

Up-regulated or higher (72):
- Esm1 (endothelial cell-specific molecule 1)
- Tnni3 (troponin I, cardiac 3)
- Ltf (lactotransferrin)
- Grp (gastrin releasing peptide)
- Tnfaip6 (tumor necrosis factor alpha induced protein 6)
- Srl (sarcalumenin)
- Nthl1 (nth (endonuclease III)-like 1 (E.coli))
- Ckmt2 (creatine kinase, mitochondrial 2)
- Myo1h (myosin 1H)
- Has1 (hyaluronan synthase 1)
- Golt1b (golgi transport 1B)
- Rnd3 (Rho family GTPase 3)
- Bpifa1 (BPI fold containing family A, member 1)
- Mrpl55 (mitochondrial ribosomal protein L55)
- Calhm5 (calcium homeostasis modulator family member 5)
- Calml3 (calmodulin-like 3)
- Tspan8 (tetraspanin 8)
- Pgam2 (phosphoglycerate mutase 2)
- Tfpi2 (tissue factor pathway inhibitor 2)
- Ccl17 (C-C motif chemokine ligand 17)
- Tmem71 (transmembrane protein 71)
- Tdg (thymine DNA glycosylase)
- Etfrf1 (electron transfer flavoprotein regulatory factor 1)
- Rpl31 (ribosomal protein L31)
- Tmem182 (transmembrane protein 182)
- Scgb3a1 (secretoglobin, family 3A, member 1)
- Mcub (mitochondrial calcium uniporter dominant negative beta subunit)
- H2bc18 (H2B clustered histone 18)
- Tslp (thymic stromal lymphopoietin)
- Dcstamp (dendrocyte expressed seven transmembrane protein)
- Corin (corin, serine peptidase)
- Ankrd1 (ankyrin repeat domain 1)
- Lipf (lipase F, gastric type)
- Hspa1a (heat shock protein family A (Hsp70) member 1A)
- Cox6a2 (cytochrome c oxidase subunit 6A2)
- Psca (prostate stem cell antigen)
- Ndnf (neuron-derived neurotrophic factor)
- Ctse (cathepsin E)
- Adat2 (adenosine deaminase, tRNA-specific 2)
- Vgll4 (vestigial like family member 4)
- Samd12 (sterile alpha motif domain containing 12)
- Ttc6 (tetratricopeptide repeat domain 6)
- Cdhr1 (cadherin-related family member 1)
- Csrp3 (cysteine and glycine-rich protein 3)
- Myoz2 (myozenin 2)
- G0s2 (G0/G1 switch gene 2)
- Mme (membrane metallo endopeptidase)
- Cysltr1 (cysteinyl leukotriene receptor 1)
- Kcne3 (potassium voltage-gated channel, Isk-related subfamily, gene 3)
- COX8BP
- Bex1 (brain expressed X-linked 1)
- Il6 (interleukin 6)
- Arsj (arylsulfatase J)
- Mlip (muscular LMNA-interacting protein)
- Pttg1ip (pituitary tumor-transforming 1 interacting protein)
- Kbtbd4 (kelch repeat and BTB (POZ) domain containing 4)
- Frem1 (Fras1 related extracellular matrix protein 1)
- Myom2 (myomesin 2)
- Trpc6 (transient receptor potential cation channel, subfamily C, member 6)
- Tcap (titin-cap)
- Exosc3 (exosome component 3)
- Tnnc1 (troponin C, cardiac/slow skeletal)
- Rbm45 (RNA binding motif protein 45)
- Dhdh (dihydrodiol dehydrogenase)
- Spdyaos (speedy/RINGO cell cycle regulator family member A, opposite strand)
- Phf5a (PHD finger protein 5A)
- Pln (phospholamban)
- Adm (adrenomedullin)
- Myl7 (myosin, light polypeptide 7, regulatory)
- Ywhaz (tyrosine 3-monooxygenase/tryptophan 5-monooxygenase activation protein, zeta polypeptide)
- Smpx (small muscle protein, X-linked)
- Prxl2b (peroxiredoxin like 2B)

Down-regulated or lower (419):
Shc1 Parvg Ccdc120 Ltbr Ubap2 Jak3 Camta2 Kmt5c Agpat1 Pou2af1 Cc2d1a Ace Ticam1 Galnt2 Ubqln4 Ccl4 Lrp5 Pianp Vps52 Eln Epas1 Slc35c1 Rara Ski Bcam
Atxn2l Unc13d Pkd1 Spock2 Clec4e Ctdnep1 Gga1 Anxa11 Cpox Aldh16a1 Jup Angptl1 Tsc2 Ccdc40 Ctxn1 Smarcc2 Ncdn Sh2b3 Plekhg5 Nbeal2 Ubl7 Carm1 Mapkapk2 Slc11a1 Reep6
Samd4b Mtch1 Dpp9 Vars1 Plscr3 Fkbp8 Ighm Paqr4 Cnksr1 Arhgap33 Slc16a3 Tesk1 R3hdm2 Hsf1 Abca2 Mark4 Hspg2 Sp2 Kdm4b Trim3 Gltp Arhgdia Hnf1b Rasal3 Mast3
Maz Acox2 Bcl3 Shb Pltp Lipa Cbx6 Anpep Atp6v0a1 Pmepa1 Srebf2 Orm2 Tgfb1 Dnase1l3 Cebpa Pik3r2 Ppp6r1 Zbtb7b Sbf1 Cox4i2 Lgals3bp Triobp Vamp2 Glycam1 Slc43a2
Tmem14c Sfrp2 Ptov1 Def6 Ubald1 Tle3 Osgin1 Sts Togaram2 Gpx2 Adamtsl4 Me1 Hpn Ighg1 Cacnb3 Fmnl1 Slc39a4 Zmiz2 Creb3l1 Rap1gap Src Sox13 Syvn1 Man1b1 Arl8a
Fetub Foxp4 Wnk4 Zbtb45 Rps6ka4 Krt80 Tnxb Ring1 Pcgf2 Itga5 Rusc2 Ccdc97 Them6 Creld1 Susd2 Fntb Mmp11 Kifc2 Foxj1 Ltbp4 Rgl1 Slc25a23 Eif4ebp2 Scaf1 Sec14l1
Flt4 Pip5k1c Tubb4a Irf2 Myo18a Cic RNU7-1 Ssh3 Slc40a1 Mark2 Chd3 Ppp1r37 Adam15 Tomm6 Vps72 Aldh4a1 Camsap3 Ttc21a Selenon Leng8 Prr3 Emilin2 Phf1 Klhdc8b Cln6
Card10 Palm Kctd17 Kcnab2 Mmp15 Spen Plbd2 Hk1 Nbl1 Slc7a5 Polr2a Six5 Slc4a2 Rapgef1 Padi4 Atp13a2 Fabp7 Sipa1 Igsf8 Abcd1 Unc93b1 Shank3 Gdf15 Lipg Xxylt1
Mllt1 Lrp10 Cwc22 Marco Cd19 Sema3f Map3k11 Plekhd1 Pak4 Ctdsp1 Pxn Mink1 Nnat Coro2b Nkx2-1 Snai1 Pglyrp1 Cd4 Arap1 Unk Ralgds Vat1 Zc3h12a Raver1 Mical2
Igfbp2 Hsf4 Lrch4 Lrrn4 Thy1 Itgb4 Nfic Rnf123 Capn1 Mpp2 Rnf128 Fbrs Gprc5a Celsr1 Ddx19a Tns2 Cdk18 Lbp Scly Slc7a8 Derl3 Lbh B3gnt7 Grin2c Ccdc88b Tnfrsf1b
Mocs1 Nynrin Cited2 Rfx1 Git1 Bcat2 Numbl Hap1 Ube2o Wbp2 Chpf Cxcl5 Pla2g2d Pitpnm2 Homer3 Vegfb Dmpk Prss8 Phrf1 Map7d1 Amz1 Tle2 Gata3 Hdac5 Ttyh3
Pcdh1 Fbxw5 Pip4k2c Steap3 Txnrd1 Wdtc1 Parvb Itga3 Atf5 Adora1 Mapre3 Scnn1a Tmc6 Ptms Lpar3 Gmip Cdr2l Cxcl14 Cd177 Hmg20b Mex3d Zdhhc18 Gpsm3 Tle5 Abhd14b
Igk Aox1 Nr1d1 Pkn1 Prg4 Oplah Nectin2 Plxna1 Ncor2 Zfp57 Pstpip1 Igfbp4 Lfng Arrb2 Parm1 Rtkn Gjb2 Spi1 Khsrp Ncln Gdpd3 Fiz1 Gse1 Extl3 Tead3
Tmem184a Zhx2 Adgrl1 Ppp1r18 Pcbp4 Mafb Hdac7 Rfng Tbx2 Cdh5 Cxxc5 Xist Furin Cep250 Gpr137 Zbtb39 Sod3 Ogdh Vasp Npr1 Spib Comt Ighg3 Rgs11 E2f4
Prg2 Relb Smtn Inafm1 Atg9a Prkar1b Ehmt2 Scn1b Chst8 Ap2a1 Wnt11 Sf3a2 Plekho2 Nqo1 Pacs1 Fbf1 Actn1 Adgrg1 Zswim8 Pdk2 Cebpb Arhgap10 Dtx3 Mknk2 Deaf1
Col15a1 Pacs2 Agap3 Csf2rb Gon4l Grk2 Cst7 Fam193b Ntf5 Mrtfa Wnt4 Clip2 Cnot12 Prr12 Cnpy3 Tbc1d13 Tbc1d22b Slc36a1 Nfe2l2 Blvrb Dctn1 Calcoco1 Btbd2 Flot2 Kmt2b
Ada Hs6st1 Sema4d Irf2bp1 Adamtsl5 Tie1 Fam110a Col23a1 Kifc3 Dot1l Csk Epn1 Sorbs3 Notch3 Itpr3 Trim32 Cd79a Bahd1
